Cell-essential genes in HCE-4
Homo sapiens, BioGRID ORCS

Genes with a Scaled Bayesian Factor (BF) greater than 0 were identified as fitness genes (hits) for this cell line in this CRISPR screen. The modified BAGEL analysis computed gene-level BFs by the sgRNAs by averaging them instead of summing them. A 5% FDR threshold was used.

Cells: HCE-4 (Esophageal Cancer Cell Line)
Setup: Timecourse, 14 Days
Phenotype: cell proliferation
Library: Human CRISPR Library v.1.1 (CRISPRn, knockout, Cas9)
Format: Pool, negative selection
Genes scored: 17995
Analysis: BAGEL
Hit criterion: Score.1 (Bayes Factor) > 0.0
Study: Behan FM (2019), PMID 30971826

Hits (1207):
RSL24D1, RPS29, RPL34, PSMA2, PPIAL4G, POLR3B, PMPCB, NDUFC2-KCTD14, LSM3, H2BC15, H2BC7, DEFB4A, BCL2L2-PABPN1, RPS15, AURKB, UTP15, RBX1, ABCE1, SNRPA1, RPS15A, PPIA, EIF3F, H2BC3, RPL15, RPS4X,
RPS28, CDC16, RPL38, CDC27, PGGT1B, GSPT1, RPL32, RPS11, RAN, USP17L5, RRM1, PUF60, DAD1, BANF1, TRNT1, ANAPC4, POLR1F, POLD1, UBL5, NOP58, POLR2A, NAPG, MAD2L1, XRCC6, POLR2B,
SAP30BP, RBM39, ORC6, ISCU, POLR3A, PCNA, CHEK1, RPL10A, GGPS1, CPSF3, LSM5, WDHD1, CDC45, SRP19, SSU72, PSMC6, LONP1, SNU13, DHDDS, LSM7, HSPE1, LYRM4, NEDD8, RPS19, CIAO3,
POLR3F, KIF11, YJU2, RPL13, RPL18A, SBDS, PRPF31, SF3B5, NEDD1, RPL23, RACK1, RPS5, RPL13A, GPN1, EPRS1, MZT1, RCC1, CDC23, KIF23, SART3, LRR1, ANAPC1, ANAPC10, CCT6A, VBP1,
TOP2A, CDK9, CRNKL1, RPL24, PRELID3B, UBE2I, RPS16, MTREX, NSF, PHB1, RSL1D1, RRN3, DBR1, SLU7, NAA38, PAFAH1B1, SNRPD3, RPS21, NSA2, RAC1, RPA3, PSMA7, SRP54, MED31, RPS18,
HNRNPL, PHB2, DYNLRB1, PRKRA, KARS1, AARS1, RPS8, QARS1, GINS1, FCF1, LSM2, POLR2H, PRPF4, SEC61A1, EIF2S3, RRM2, ALG1, DDX56, USP1, RPL7, NARS1, TRAPPC3, POLR2E, KIF18A, DKC1,
BIRC5, RPL36, LIN52, RPL19, SF3B3, CARS1, SNRPE, FBL, 729574, TCP1, NCAPH2, PRC1, ATP6V0D1, NPLOC4, AQR, U2AF1, PSMB3, PSMB6, DYNC1I2, RBM17, RIOK2, COPE, SRSF7, RPL5, DCTN4,
PAK1IP1, ATP6V1B2, SF3B6, KCMF1, PNPT1, KANSL2, YBX1, CDT1, MAK16, POLR1C, SNRPB2, INTS11, PPP1R7, POLR2C, UFD1, COPA, TTC27, DDOST, DDX10, CENPW, WDR75, NCBP2, SF1, RPL17, ARFRP1,
RPS27A, RINT1, RPL6, PRIM1, GTPBP4, PPA1, NUDT21, EIF2B2, ENY2, RPS13, MOB4, ESPL1, NAT10, TSG101, GPN2, SSX4, POLR1A, PWP2, ABCB7, ILF2, MTBP, CINP, NCAPG2, CSE1L, PCBP2,
PFDN2, BRF2, RPL3, EEF2, ALG11, VARS1, DARS1, BUD23, SPC24, CCT8, SEH1L, ERH, ICE2, EIF1AX, RPL21, NCBP1, CDK1, SPDL1, VIRMA, STX18, NOL10, CHAF1B, CDC42, WDR1, SRP9,
NPIPA5, PSMG4, CENPN, ATP6V1E1, RPL30, SIN3A, SACM1L, ALG2, SDAD1, RPA2, FAM32A, U2AF2, FARSB, ATP6AP2, SRSF3, TARS1, MCM2, RPS23, FCGR1BP, PSMD6, NUP35, PPIL2, TSR2, GINS2, ISG20L2,
KIF20A, SSX2, EIF2S1, ALYREF, TUBB, PSMD1, PSMB7, RANGAP1, KAT8, RUVBL2, PSMD12, POLR2I, COPZ1, PSMB5, ACTR2, RTF2, CRCP, WDR33, EXOSC2, SUPT16H, COPS5, CENPM, TOMM22, SARS1, DUT,
RAE1, SCFD1, GTF3C4, SNRPF, PYROXD1, TOPBP1, SRBD1, GTF2E1, RPL12, EIF1AD, ORC3, MED11, MED6, GTF2B, ATP6V1D, XPO1, RPP38, IGBP1, DAP3, PRPF40A, RPA1, GRPEL1, SNRPG, PLK1, WDR3,
GINS4, 9142, SEC61G, MED7, EXOSC3, USP5, CHMP2A, POLR2L, ADAR, YARS1, SMC1A, UXT, METTL14, MARS1, GTF2F2, COPS2, MFAP1, RABGGTA, TONSL, SRRT, PSMA4, IK, RHEB, MED30, ABT1,
PKMYT1, EIF4E, SMU1, NMD3, RPL11, RPS14, HARS1, PSMD14, HSPD1, RPLP1, IMP3, RPS12, DDX59, RBM22, CFAP298, MED4, ATP5F1D, INTS9, ELOC, PSMC3, PRPF19, MAT2A, MRPS5, NCAPD2, TANGO6,
SUPT5H, PRPF38A, SRSF2, ARHGAP11A, CDC6, ZNF730, PSMD11, TIMM9, SNRPD1, RPL7A, UBE2N, NRF1, DONSON, HEATR1, CLP1, CTDP1, MED14, VCP, THOC2, USP39, LAS1L, BMS1, OPA1, RRP1, BUB3,
IARS1, TICRR, UTP11, SKA1, INTS7, RRP15, DDX47, TAF1A, GOSR2, ATP6V1A, PDCL2, POP1, RPL27, RARS1, RPL35A, GBF1, RBMX, LCE1E, C12orf42, TXNL4B, LCE1A, RABGGTB, NAA50, H2AC16, NAA15,
RPL37A, COPS4, LUC7L3, CCNK, EXOSC9, NUP93, CNOT1, POLR1B, RAD51, PLK4, DHFR, DHX37, CYSLTR2, TIMM23, CPSF2, TUBA1B, EXOSC6, SNRPD2, TOMM40, SYS1, PHAX, NOPCHAP1, RPP30, SDE2, AMY2B,
DYNC1H1, CENPI, ZNG1C, EXTL2, UBA52, RPS24, NVL, RIOK1, SNRNP27, PSMB2, RPL4, SYMPK, RAD1, BIRC3, COX6C, PSMA6, RPL14, HMGCS1, CCT4, SPOUT1, GNL3, RPS6, RFC2, RMP64, IMMT,
RPS9, VPS28, CNOT3, RFC5, PCID2, COX19, ANKLE2, PPP3CB, UPF2, SRPRB, LUC7L2, ARHGAP19, CHD1, PRAMEF6, MEPCE, SNRNP200, GARS1, MIS12, LARS1, RPP14, DDB1, TRAPPC8, RFC4, SF3A3, RPL8,
STX5, UTP4, ARMC7, POLD2, SMC3, NOP14, NPAT, RNGTT, RPF2, CTNNBL1, H2AC6, DDX49, DDX3X, MMGT1, LSM11, ATP2A2, DDX18, SEC13, NFS1, CSTF3, SMG1, UBA1, ALG5, IFNA21, CCNH,
EFL1, EIF3D, RHOA, UTP6, POTEM, POLR2K, ALG1L1P, RNMT, KRTAP19-6, ATAD5, SBNO1, WDR77, GTF2A2, ZNF431, GTF3C2, RRP12, RAD17, ZNF705D, TSLIG1, SRP68, POLA1, BNIP1, RPL35, TIMELESS, MTOR,
PPAN, ACTR3, MRPL32, EIF2B4, ERGIC2, MED21, FAM133A, NUTF2, FAM86B1, RFC1, GTF3A, RPS2, PPP1R12A, ANAPC5, DHX36, GTF2H2, SF3B4, TPT1, ZNG1A, TFIP11, MAGED4B, RPL31, LSG1, RGPD1, EXOSC8,
RPS7, DDX51, GGTLC2, CERS5, IFNA4, NPM1, RPLP0, GPS1, TCOF1, NUP160, TAF1C, MBD3L3, CACTIN, RRAGA, EIF5, EIF3B, SS18L2, FKBP1A, CIAO1, CDC7, HCFC1, CRKL, TXNL4A, ECD, CCT3,
NARS2, NUBP1, EFTUD2, KRR1, UTP20, YKT6, RBBP5, DTYMK, POP5, BAK1, XRCC5, ATXN10, SNUPN, DTL, PRKRIP1, ELL, H2AC14, SRSF1, EXOSC1, NOP10, SNW1, RCL1, H2AC17, GTF2H1, NIFK,
WDR48, TNPO3, PSMC5, CKAP5, NDUFAF1, POLR2F, UTP25, HNRNPK, SNAP23, EIF3M, SLC25A40, ALG13, TRAPPC11, POC1B-GALNT4, ATP5F1C, MCM3AP, WARS1, GBP5, CCT2, MRPL39, UFC1, ERCC6L, NGDN, DNTTIP2, MCM6,
IQCB1, COX17, KPNB1, HINFP, RPL36A, CMC1, PRPF8, INTS4, POLR2D, CDC73, ZNF705G, BARD1, GTF2H2C, ISY1, ETFRF1, TIPIN, NRBP1, DPY30, ACTL6A, RBBP6, ARF4, SPINK14, NUP205, MED27, HAUS3,
NUP85, ARPP19, ZNF98, PFDN6, MRPL34, DNAJA3, UBB, ATP6V0C, FDX2, KHSRP, RPL23A, PAM16, PRAMEF11, PRPF6, NHP2, WDR74, PIK3R4, KNL1, ACTR6, AFG2A, SPC25, WDR43, TUBGCP4, SLC9B1, PDPK1,
MRPL24, ELOB, PSMC2, SENP6, FEN1, CENPE, FAR2, PPP1R2, PSMD3, VPS37A, HOOK1, NAPA, NUF2, UBE2L3, RNF113A, INTS6, LSM6, POLR1H, RPP21, LCE2C, SF3A1, PRMT1, VHL, SKIC8, FNTA,
NUP155, UBA2, UBE2M, ERCC3, SSRP1, MRPS14, RPAP3, IL18, PLGLB2, MTFMT, PSMC4, PAK1, NOP53, ANKMY2, VPS18, ARCN1, DCTN3, CARS2, THG1L, FBXO5, ZNF407, NDUFB10, KRTAP4-11, XRN2, NOL8,
USPL1, SUGP1, ARL4A, CTCF, SKP1, MDN1, MRPS10, PRPF38B, LSM4, MATR3, NDC80, RRP9, COPB2, GEMIN5, AHCTF1, SAP18, SMC4, TBCA, PMPCA, SUPT6H, RPL37, PES1, EIF4A3, HAUS2, HAUS8,
MRPL11, GEMIN7, ATRIP, ARL2, ASCC3, VRK1, GEMIN4, BET1, SEM1, POP7, PIGW, HAUS6, NCAPD3, UBTF, COQ4, KDELR2, HAUS4, PTK2, VPS50, EXOSC4, ARPC4, CDS2, DCTN5, UBE2C, ZC3H8,
IPO11, PNO1, TTK, RRP7A, THOC1, MRPL23, IFNA5, PARL, TFB1M, TRMT112, VMP1, THOC7, NLE1, TRIAP1, TVP23C-CDRT4, NOL6, BUD13, RFT1, ERVW-1, CNOT7, RPSA, SUGT1, DIMT1, POP4, SMS,
TOP1, HEPN1, TRAPPC1, HAUS1, SNRNP70, RPL27A, MPHOSPH8, NUDT4, PSMD7, ARF3, COX20, CDC123, NRDC, NDUFB3, ZBTB41, ALDH9A1, EIF5AL1, ATP5MG, BCCIP, GTF2H4, TRIM48, RRS1, CCT7, NRDE2, AARS2,
ELAC2, NME1-NME2, MRPS33, DHX15, SPCS3, MAP1LC3B, GOT2, MTPAP, FSAF1, SF3B1, RNPS1, POTEI, SETD1A, POLR2G, SMG6, SKAP2, TAMM41, TUBG1, TAF1, SMARCB1, BTF3L4, LCE2A, THAP5, HYPK, MRPL20,
TAF1B, ELP2, CDC5L, TRAPPC5, ZCCHC9, NOL7, ATP5PD, NOC4L, BOLA3, CLASRP, ACAP2, GOLT1B, TUBGCP6, CCNA2, ZPR1, SNAPC1, AKIRIN2, RPAP2, TADA2A, MAEA, MAD2L1BP, ATP6V1F, ATP5F1A, KIN, SGO1,
HNRNPH1, NCKAP1, ARIH1, TM2D2, MCPH1, TGS1, RBM14, AAMP, EIF2S2, TPR, WDR18, SAE1, ABCF1, ATP5PB, NIT2, DNMT1, NOP16, THOC5, ST3GAL6, DENND10, ZNF429, SSBP3, MRPS18A, FXN, KDM2A,
LAMTOR3, BORA, THAP1, CNTNAP3B, CDCA5, SRPRA, GRWD1, UTP23, NAA10, LYPD6B, TXN, SOD1, NAE1, BYSL, SMNDC1, SMG5, SNF8, SRSF10, SNAPC3, FBXO25, HTATSF1, PSMD13, U2SURP, SPANXA2, TP53RK,
LLPH, IMP4, RBMX2, HNRNPA2B1, WEE1, PRKAG1, DENR, CENPC, MTIF2, MRPL18, PGAM4, THOC3, SNAPC2, ARL1, ALG10B, SYF2, PPP1CA, PLCB4, OGT, YARS2, IL23A, VPS25, RUVBL1, PFN1, GABPB1,
PRELID1, SELENOK, EIF3A, GOLGA6A, CD86, NSMCE2, HSPA8, RAD52, SPCS2, TUBGCP3, ESF1, CCDC179, PDSS1, LSM10, BCS1L, GTF2IRD2B, BCLAF1, SMC6, DDX42, SSB, DDX21, UBE2H, ANAPC2, BUD31, PRPF18,
KLF16, NUP98, CHCHD4, DDX54, CACNG6, BECN1, DDX41, NUCLEOLIN, STRAP, AKAP4, TNP1, BTBD7, CCAR1, LGI1, ZCRB1, NOC3L, ZC3H18, PCDH11X, MRTO4, RFC3, TRAPPC2, MCM5, ARGLU1, PHF5A, BUB1,
PSMB1, NHLRC3, NDUFB5, GABPA, SNX13, MRPL54, MRPS31, FANCM, ESCO2, NOP2, GTF3C1, CEP126, SLC35B1, EIF1, UTP14A, H3C14, RAD18, ATF2, MCM4, LMAN2L, SURF6, SMC2, POLE, SUCLA2, SUPV3L1,
PLA2G12A, MRPL4, YPEL5, DSN1, BTF3, NDUFA1, EIF3I, ELOVL4, POLR3E, MASTL, PRR16, CTDNEP1, PLRG1, TIMM13, EXOSC7, RPUSD4, KRTAP5-1, NASP, NIBAN1, INTS2, MCM7, CMC2, INO80, TCEAL4, PSMG3,
TMA16, GEMIN6, LTF, TSR1, ANKRD23, NCK1, BUB1B, BKGD, PELO, NIP7, DIS3, ISCA2, DDX52, PGM2L1, HJURP, NDUFA5, EEF1A1, MLST8, DHFR2, TAF10, RANBP2, NOP9, NELFCD, PDRG1, MTO1,
URI1, H2BC26, CEBPZ, MMS22L, MRPL27, BAG4, ARHGEF3, HDAC3, ITGB5, RNF123, NDUFB9, H2AC15, POGLUT2, RCOR1, DHX40, MT1E, TUFM, RPS20, RPL22, SEC62, LRRC37A3, PDCD11, KRTAP5-3, CYFIP1, TEX10,
EEF1B2, MED22, DENND1C, PPP2R3C, MRPL45, CCND1, NFE2L3, SPTLC1, PRR13, TRMT5, IARS2, TFAM, ALG14, ATL1, CD4, ARL8B, CIAO2B, SF3A2, ATR, PPP4C, RPRD1B, H2BC8, PPP1R11, TUBGCP2, AIFM1,
KRT72, CCDC181, MRPL55, MED9, LGSN, ABCD3, KLRC4, MYH9, MTNAP1, MRPL17, NOA1, CDK2, TXNDC9, MCRS1, DIS3L2, SAMM50, CRISP1, UBE2D3, RNF20, MRPL16, DDX11, SEC14L2, SRCAP, EIF3E, DUXA,
LAGE3, ERP44, ASXL3, HSP90B1, GINS3, NMT1, LTV1, NCAPH, VCY, PRAMEF5, NEMP2, CA5A, TOMM20, PFDN1, PPP1CB, SLC39A7, MYBBP1A, GTF2A1, AATF, ABCA6, TPRKB, FTSJ3, POLR3C, MT1A, ADAM21,
RACGAP1, GUK1, EIF6, TBCD, BHMT, AGTR2, TUBA1C
